Organism: Mus musculus
Source: Enrichr library HDSigDB Mouse 2021
Set type: gene signatures collected for Huntington's disease research
Resource: https://www.hdinhd.org/

Genes (39):
- Ankrd29 (ankyrin repeat domain 29)
- Cadps2 (Ca2+-dependent activator protein for secretion 2)
- Capsl (calcyphosine-like)
- Chga (chromogranin A)
- Col25a1 (collagen, type XXV, alpha 1)
- Cpne4 (copine IV)
- Cwf19l2 (CWF19 like cell cycle control factor 2)
- Exd1 (exonuclease 3'-5' domain containing 1)
- Fst (follistatin)
- Fzd7 (frizzled class receptor 7)
- Gins2 (GINS complex subunit 2)
- Hhip (Hedgehog-interacting protein)
- Ikzf3 (IKAROS family zinc finger 3)
- Itga4 (integrin alpha 4)
- Kcns1 (K+ voltage-gated channel, subfamily S, 1)
- Lancl3 (LanC lantibiotic synthetase component C-like 3 (bacterial))
- Layn (layilin)
- Mchr1 (melanin-concentrating hormone receptor 1)
- Morc1 (microrchidia 1)
- Mthfd2 (methylenetetrahydrofolate dehydrogenase (NAD+ dependent), methenyltetrahydrofolate cyclohydrolase)
- Necab1 (N-terminal EF-hand calcium binding protein 1)
- Nrip3 (nuclear receptor interacting protein 3)
- Olfml2b (olfactomedin-like 2B)
- Ovol2 (ovo like zinc finger 2)
- Pcolce2 (procollagen C-endopeptidase enhancer 2)
- Phactr2 (phosphatase and actin regulator 2)
- Pla2g3 (phospholipase A2, group III)
- Prlr (prolactin receptor)
- Ptger4 (prostaglandin E receptor 4 (subtype EP4))
- Rgs14 (regulator of G-protein signaling 14)
- Scgn (secretagogin, EF-hand calcium binding protein)
- Serpinf1 (serine (or cysteine) peptidase inhibitor, clade F, member 1)
- Sntg2 (syntrophin, gamma 2)
- Sostdc1 (sclerostin domain containing 1)
- Susd5 (sushi domain containing 5)
- Tgfb2 (transforming growth factor, beta 2)
- Trhde (TRH-degrading enzyme)
- Tyrp1 (tyrosinase-related protein 1)
- Wnt2 (WNT family member 2)

Set: Markers Of CA2 Field In Hippocampal Formation PMID22996553
Study: PMID:22996553
